Cell-essential genes in EWS-502
Homo sapiens, BioGRID ORCS

The 33 cell line GeCKOv2 dataset from PMID:27260156 was re-analysed using the CERES method in PMID:29083409 and this CERES dataset was loaded into ORCS. To identify gene hits at an FDR < 0.05, ORCS estimated FDRs for the CERES GeCKOv2 dataset using customized gold-standard positive and negative sets of genes. The custom positive set included genes essential in at least 90% of cell lines in both the CERES Avana dataset (PMID:29083409) and the 10 cell lines included in Bertomeu et al. (PMID:29038160). The custom negative set included genes essential in zero cell lines from one of the two datasets and in <=10% of the other dataset. Genes scoring among the top 1,500 in >10% and at least two cell lines in either of the following three studies were further filtered from the negative set: PMID:27260156, PMID:27760321, PMID:28162770.

Cells: EWS-502 (Cancer Cell Line)
Setup: Timecourse, 21 Days
Phenotype: cell proliferation
Library: GECKO v2 (CRISPRn, knockout, Cas9)
Format: Pool, negative selection
Genes scored: 17627
Analysis: CERES
Hit criterion: Score.2 (FDR) < 0.05
Study: Aguirre AJ (2016), PMID 27260156

Hits (2010):
CCNA2, NOP16, RPS19, BUD31, PRPF19, GAPDH, UBE2I, SMU1, RFC5, BRF1, NUTF2, KPNB1, ATP6V0C, LONP1, RPL32, MYC, POLR2D, PSMB5, PTPMT1, AFG2A, FBL, SFPQ, DARS1, TCP1, CDC23,
POLR3A, RPL3, SF3B1, ASH2L, LSM11, EIF2B2, SPC24, ALDOA, EIF3D, SNRPD1, SF1, UBL5, CCT4, LSM2, RMP64, CDC16, DHX15, POLR3H, RPL34, GEMIN5, ISY1, CTDP1, RPL9, NFS1, ECD,
PLK1, PPP4C, RPLP0, RACK1, RBM39, RPL38, RAN, TICRR, CRCP, RPL13A, WDR82, CPSF2, PSMA6, GPX4, SART3, PCNA, DDX41, DNM2, RAD9A, DBR1, MAD2L1, SRSF2, AK6, PMPCA, RPS5,
PELO, METTL1, HARS1, DTYMK, RPL23, SNRPC, RPS20, TRMT5, EIF3I, SNRPF, PES1, NELFB, POLR2C, HAUS3, IMP4, PSMB1, PRPF38B, SNRNP25, NUP93, ERH, RPL24, KIF23, POLR2E, RPS13, CIAO2B,
RPS11, RPP38, POLR3K, VPS28, IPO13, SF3B5, CHEK1, PSMA5, AFM, RPL18, RNPS1, ATP6V1B2, POLE2, EIF6, TUBG1, GTPBP4, DUT, KNL1, SKP1, RPS24, RPL12, ANAPC4, NDOR1, ISG20L2, HNRNPU,
RPL37A, EIF2S1, PSMD12, DDX20, BIRC5, HINFP, ELP6, WDR59, NSMCE3, MAX, RPS28, RRP9, NAA30, CCT2, MRPL18, VCP, RPA1, GTF3C4, TRMT112, SNRPA1, YARS1, PSMD8, XAB2, CENPW, HEATR1,
RBX1, PABPN1, RPS16, CCT8, TOMM22, PRPF8, TRAPPC1, RPL8, UBE2M, DDX21, NUS1, TUBGCP4, CDC45, RPS18, LSM7, SEC61A1, ARIH1, MED30, NOP58, SF3B4, ATP2A2, CHMP2A, DIMT1, POLR2L, TP53RK,
NPAT, GMPPB, NLE1, TAF1B, PSMB3, RNMT, NUP54, CLEC18C, SYMPK, MED8, CDC20, HSPA8, DHX8, SRSF7, DDX49, IARS1, RFC4, SPATA31A7, GFER, COPB2, LARS2, POLR1E, DHX9, TUBB, PSMC4,
SRSF1, DHDDS, RPF2, MIOS, PSMB4, FNTB, RSL1D1, NPLOC4, GINS1, RBM25, ECT2, ARL2, RPL36, HAUS1, PSMB7, RBM14, RAE1, RPL6, RUVBL1, CTAGE8, GOSR2, PHAX, SRP54, CDIN1, PTMA,
HNRNPH1, RPL27A, WDR74, NCAPG, GAR1, RPS15A, CPSF3, RANGAP1, WDR33, NOP10, MARS2, PTPN23, NAA50, YY1, MRPL57, SMC2, SRSF3, WDR70, ABT1, EIF1, POLD3, TMA16, NOL6, RBBP6, EIF2B4,
PSTK, PAK1IP1, GPN3, SENP6, TSEN54, ZFP82, ENO1, BCAS2, EIF4E, RPL30, RPL11, PRIM1, TRAPPC8, SRSF10, SBNO1, RPP14, EIF2B5, GINS3, ARMC7, U2AF2, PCBP2, EIF3A, USPL1, SNU13, SNW1,
RSL24D1, ACTR6, WDR12, BARD1, GNB1L, NEDD8, NOP56, GTF3C1, SRP9, SS18L2, SOD2, PRELID3B, PHB2, COPA, COPS4, RPL7, NFYC, NAE1, POLR1C, SNRNP27, VMA12, MCM5, NSMCE1, CENPM, EXOSC10,
WDR43, FARSA, METTL14, PABPC1, GBGT1, TSR1, GOLGA8N, POLR3B, NIP7, RFC3, WDHD1, XRN1, NAA25, NUCLEOLIN, CDC7, LARS1, DDX27, LSM8, RPL13, TUT1, VPS25, CEP97, NOB1, NSF, MDC1,
ERCC3, UFD1, UBE2N, PDRG1, HSCB, RPA3, HUS1, IARS2, KANSL2, NIFK, URB1, ELP5, RABGGTB, SDAD1, PKMYT1, NCBP1, PPWD1, PDCD2, PCID2, ATP5PB, RPS10, TBP, FARSB, TAF8, EIF3B,
TRAIP, CHMP6, NUP85, MRPS21, SMNDC1, XRCC6, THAP11, PTPA, PSMD14, ACTL6A, UPF1, HNRNPC, SSU72, EWSR1, FXN, HNRNPL, TBL3, PSMA3, PSMD7, CTU1, RPS23, EXOSC5, WDR55, THOC3, AASDHPPT,
PSMD1, TOP2A, UTP20, ZCCHC9, U2AF1, DAD1, SNAPC2, KARS1, AGAP5, SRSF11, GINS4, RMP24, UTP4, ANAPC5, RPL29, INTS8, AGAP6, POLR2I, NAA20, CDCA8, DROSHA, TIMM23, GTF2H3, SMC6, PGAM1,
PCF11, TSG101, SNRNP70, ORC1, SMC4, BUB3, NARS2, NOP2, OSGEP, SUPT6H, ORC6, REV3L, HSPA5, RPL37, PPAN, VRK1, LIN37, CUL2, STX18, INTS2, E4F1, RRM2, ATP6V0D1, SPC25, RAD51,
TINF2, UQCRQ, NIPBL, DDX46, RPL7A, RPS29, NMD3, EIF5, AURKA, SNUPN, IMP3, BORA, SEH1L, GTF2A2, HAUS4, GNL2, AP2S1, CDC27, ANAPC2, TPX2, WDR3, PRPF6, TUBA1B, POLR2K, POLR1F,
COPE, YKT6, MCM6, EXOSC2, SHQ1, THAP1, MCM7, TNFRSF13C, NUP35, RPL26, CDIPT, RPL19, CENPL, CTNNBL1, GRPEL1, RCC1, GUK1, MED21, UTP18, CDK1, GGPS1, TONSL, ST20-MTHFS, RPS8, CDK4,
BRD4, UBA5, HYOU1, SPOUT1, RBBP4, RPL27, RBM17, SUDS3, RBBP5, YBX1, SPDL1, INCENP, PFDN5, DDX59, POP7, TAF5, UBA3, BDP1, GLE1, RPL4, MTOR, RPL15, POTEG, CAPZB, SLC25A26,
EBNA1BP2, ISCA2, CSTF1, PPP1R10, PRPF40A, FDX2, VMA22, CIAO1, PGS1, SNRNP35, SRSF6, NOM1, DHX33, NRF1, SLC7A6OS, MRPL44, GTF2H2C, EEFSEC, RRM1, TUBGCP6, DDX10, NUP62, CCNH, MRPL38, EEF1B2,
EFL1, RIOK1, RPLP2, CSTF3, MRPL39, LTV1, MFAP1, WDR24, PSMA7, MRPS16, TUBE1, EXOSC8, PPP1R12A, SUPV3L1, PSMB2, DCTN5, ELP3, RUVBL2, SACM1L, PSMC2, HYPK, UBA2, PHB1, RPP21, MRPL21,
PPIL1, H2AZ1, NUDT21, RPS3, PPP1CB, COG4, POLR3E, PDCD11, RPL31, EEF2, NCAPG2, GNL3, NOP14, HNRNPK, SRRM2, EXOSC6, UTP3, PSMC5, DNLZ, CDC123, SOD1, CSNK1A1, CHORDC1, H3-3B, CENPN,
MED17, MED11, PRPF39, LETM1, EIF2B1, PWP2, MAK16, MEPCE, MRPL17, RPA2, CMPK1, SAR1A, WDR1, TTF1, PRMT1, ANAPC10, MAD2L2, ESPL1, RTEL1, TRIAP1, ALG2, SNRPD2, NUP153, DENR, NAPA,
ATP5ME, YARS2, PRPF31, KIF11, TXNL4A, NHLRC2, EMC6, MCM2, ATP5F1A, CARS2, GTF3C3, BANF1, PA2G4, ALG11, PRPF4, MRPL23, PFDN2, VPS4A, FEN1, STAG1, RPS21, SNRPG, CKAP5, CENPC, KAT8,
LRR1, DDX56, HSPE1-MOB4, CHMP7, DCAF13, ELOB, TAF3, POP5, LTO1, YJU2B, MRPL36, AIRIM, SPCS3, NSMCE2, TRAPPC11, PFDN6, MRPS12, TOMM20, INTS9, NDUFS5, CARS1, RAD21, RRP36, SMC3, NDC80,
POLR1H, SON, FURIN, TARDBP, MRPL47, ETF1, GFM1, MASTL, TBCA, GTF3C5, CDK9, DHPS, PMPCB, BUB1B, LSM4, XPO5, RPL14, NVL, TUBGCP3, QARS1, NDUFB10, MRPS30, GLRX3, PNKP, COPB1,
NRDE2, TEDC1, DBF4, GPS1, SARS2, USP39, ELL, CENATAC, IDI1, UQCRC1, PSMG4, RPS27, SMC5, DNAAF10, MED7, BMS1, VARS1, TBC1D3F, SUPT16H, PCBP1, PPP1R15B, SUMO2, TEFM, COQ2, PPIL4,
PSMC6, TAMM41, HJURP, IL1B, DYNC1I2, CEBPZ, RARS2, GTF2B, RPF1, SF3A3, SRRT, CCDC59, SCFD1, RPL7L1, COA7, POLD2, SARS1, XRCC5, TADA3, TBCC, UBA52, CINP, GPN2, ZNF830, NEDD1,
PSMC3, ARGLU1, MRPS18A, DYNC1H1, PTTG1, SRP19, RNASEK, NUF2, CENPE, CFAP298, POLR1B, CDC5L, HSPE1, NGLY1, PSMA4, DHX36, POLR2B, TSEN2, NOL8, METTL16, WDR83, DMAP1, MIS12, VMP1, COPS6,
ELOF1, HNRNPM, CUL1, RTCB, EIF2B3, CHAF1B, GET3, PPP2CA, DIS3, ATR, EIF5A, DNAJA3, RPS14, MRPL22, RPS12, WARS2, ATP5MF-PTCD1, DDX42, RPL35A, SNRPD3, TRIR, PRPF38A, CCNC, VARS2, IK,
RPAP2, DDI2, COPS3, CTCF, NDUFA13, MRPS24, MRPL10, HSPA9, MCM4, EIF3M, NMT1, TTI2, CIAO3, DONSON, CHMP4B, HDAC3, GSPT1, WDR25, WDR75, ROMO1, RPS26, MRPS6, MRPL42, DPH3, TEDC2,
MTREX, ZBTB17, PISD, TUBGCP5, EXOC7, DHFR, CDT1, TRNT1, MRPL53, FBXO5, EIF4A3, ATP6V1H, SF3B2, UTP25, RPUSD4, CHERP, PFDN1, RBM14-RBM4, NGDN, KIN, SAP30BP, PPRC1, TPI1, RIF1, TNPO3,
SNAPC3, DHX38, MRPL34, MED9, WEE1, DPH6, TIMM29, DNM1L, TMA7, THG1L, NSA2, RNGTT, CSNK2B, SETD1A, MDN1, TMED2, SGO1, RTF2, MCM3AP, BCLAF1, FTSJ3, HASPIN, CHD8, MRPS18C, SMARCA5,
PSMA1, CSE1L, TWNK, MTG2, AURKB, POLD1, CDK2, GTF3A, UTP15, EXOSC3, NUP43, INTS13, ABCE1, AARS1, STN1, RPN1, METTL3, RRP15, THAP12, MRPL54, ATP5F1B, CCND1, RBM42, MED19, USP7,
RPL23A, CWC22, NXF1, POLRMT, DDX39B, XRCC2, AFG2B, CMTR2, NUP155, RPL18A, GEMIN2, MED31, EXOSC1, ATP6V1A, SNAPC5, MRPL40, NDUFS8, NHP2, EP400, DDX6, DAP3, USP14, MRPS28, RPS25, CHMP3,
RPLP1, RANBP1, SNRPB, MCM3, TRAPPC3, GEMIN6, DDB1, HECTD1, KTI12, TRAPPC4, SEC61G, RTF1, ANAPC11, RPL28, CWC25, MRPL28, PCDHGA4, CDC73, SASS6, ELOA3BP, SKA1, MED15, CFAP20, NUBP1, PPIL2,
TTC27, HAUS8, TXN, ELP1, KDM8, KANSL1, TMEM258, SRCAP, STRAP, ANKLE2, RPS7, BRF2, SEMA6B, ATP6V1G1, POLR2H, FAM124B, CIT, CRNKL1, GADD45GIP1, MRPL3, SNF8, CENPH, PEDS1, PPP4R2, YEATS4,
EIF3F, MTG1, SGF29, RBM8A, FDXR, RNF25, CNPY2, SFSWAP, MCM10, VPS72, DPAGT1, HMGA1, CEP85, RPTOR, MRPS23, COASY, ZFR, DNAJC17, DDX55, NPIPA5, ELP2, COA5, TSEN34, HTRA2, DDX52,
NOL12, SREK1, TRMT61A, AATF, RPS6, MMS22L, TM9SF3, MED4, ATP6V0B, ICE1, SIN3A, NDUFAF3, RAD50, DDX47, ZNF84, NCAPH, TOP1MT, STT3A, PUF60, COX17, SSRP1, DDX24, COG1, SLC7A1, RPN2,
SEM1, RNF4, SOHLH2, ACTR10, UNC50, GRWD1, BYSL, EIF3H, NUP160, WDR46, MRPL4, POLE4, LSM3, MRPS25, TIMM10, TFAM, SMN2, MTIF2, FCF1, PNN, PFN1, CDAN1, SNRNP200, CPSF6, ZNF335,
COG3, EXOSC7, RPAIN, NAF1, MRPS2, UROD, EMC1, DCTN3, ALG14, NFYB, HOXD13, ATP1B3, POLE3, MNAT1, FLI1, ZNG1E, PNO1, NELFCD, SRFBP1, THOC7, GABPA, DSN1, PYROXD1, TIMMDC1, PKM,
MYBBP1A, ATF4, CFL1, COQ4, NOC4L, PPIH, ARPC4, EEF1G, STIL, EIF4G2, OR4F16, ELAVL1, MRPS22, HMGB1, SCAP, RRP1, EIF3G, H2AX, TUBB4B, SRPRA, NPM1, PSMD6, SAP130, FIP1L1, RPS19BP1,
NAA15, OSBP, TEX10, SLC3A2, RABGGTA, RPL35, NUTM2A, POLE, NDUFAB1, NOP9, CMTR1, POLR2J, POLR2J3, ACO2, VPS33A, SF3B6, EPRS1, NCAPD3, NDC1, RPL17, MRPS11, MZT1, SCO2, SKA3, CITED2,
SRP72, CDC37, ZMAT5, TEN1, NDUFB4, TCOF1, HID1, TIMM13, PDCD6IP, PAPOLA, SF3A2, EXOSC9, NUMA1, CCDC12, ZNF665, MRPS7, MARCHF5, SLC39A10, CDK12, MED20, PRPF18, TRIP13, MTRNR2L1, MRTO4, TAF10,
RPS9, MRPS18B, DDX5, TSFM, KDSR, MRPL12, CCT5, DNAJC9, QRSL1, DDX18, POLR2A, CENPK, MRPL45, SAP18, NELFA, COX15, ZNF407, SART1, PPP1R8, ACTG1, CLP1, MIS18A, CNOT3, GINS2, SSB,
NUBPL, TPT1, SNRNP40, MRPL30, MLX, STX5, NSUN4, WASF2, ANAPC15, MSTO1, ORC5, SEL1L, TCERG1, KRR1, OIP5, NUP88, WARS1, VPS13D, RPAP3, GTF3C6, MED10, POLR2F, MED26, TIPIN, PSMG1,
PSMD4, DOLK, EAPP, FMC1-LUC7L2, MPV17L2, EIF4G1, PSMD3, MARS1, USP36, ANKRD52, ELP4, ACSL3, ARCN1, RMI1, IPO7, MAT2A, NOL11, ARPC3, METAP1, MRPS14, JMJD6, PNPT1, H2AC13, PRELID1, SEC61B,
ZNF721, NSMCE4A, H4C15, EIF4A1, SYVN1, CCNK, PRP4K, NAPG, SRP14, ZPR1, KPNA4, PPP4R3A, EXOC8, PRC1, GRSF1, GET4, PSMA2, LIN52, PSMD2, RNASEH2B, YEATS2, WDR4, DHX16, SMG6, VDAC2,
SNRNP48, MED6, EIF5B, NDUFV1, DIDO1, WAC, PSMC1, ACTR3, SCD, PHF5A, FOXD4L4, TANGO6, SLC39A7, WDR18, RRP7A, KAT5, TTK, METTL17, MRE11, UQCRFS1, MYBL2, KIRREL2, INTS15, COPG1, MRPL33,
GARS1, NDUFAF1, CERS1, SLC25A28, SNRPA, MDM2, ACTR2, DYNLRB1, COA3, BRAT1, DNAJC8, GPATCH4, INTS6, PSMG3, ABCF1, ERBB4, DCPS, RHOA, PCDHA1, NUP58, CHCHD1, COX4I1, HEATR3, SH2B1, HOXC9,
PAM16, SNIP1, ZNF574, ZNHIT6, CTU2, LRPPRC, P2RX7, TAF12, TAF1C, CAMLG, THOC1, ATP13A1, SEC13, GTPBP8, CCT6A, SARNP, ADO, RPS27A, PRMT5, MAU2, OTX2, DHX35, KEAP1, AP3B1, C19orf53,
RACGAP1, MFN2, VHL, TRNAU1AP, ZNF143, AAMP, POLR1D, COX5A, OGA, HAUS5, NCBP2, LIN54, GTF2H4, RFC2, RPP40, TOMM70, BANP, U2SURP, LRRC2, TTI1, GFM2, SF3B3, TRIM37, OGDH, REX1BD,
CABIN1, UFM1, MRPL46, LAMTOR3, PRPF3, PIGW, HS6ST1, SMARCB1, DARS2, WDR77, POLR3C, OXCT2, KRTAP5-11, ERCC2, CIP2A, GEMIN4, HSP90B1, EED, IRS1, METTL2B, MRPL9, MRPS31, INTS3, MRPL43, TLE2,
YTHDF2, ZBTB35, IGIP, NDUFAF5, RPS3A, ISCU, CWF19L2, FOXM1, POLG, NR1H3, ZZZ3, POTEF, LINC03124, GCN1, ARFRP1, SEZ6L, TAF7, NR2C2AP, MOCS3, NOL9, HMGCS1, RIOK2, PAF1, PCDHB3, OAZ1,
LUC7L2, IPO9, GTF2E2, CARD14, ADPRS, GRB2, GTF2E1, METTL5, RBM22, YJU2, HNRNPD, PRAMEF14, BTAF1, COPS2, KRAS, USP5, TELO2, UBE2C, BSG, ALG1, HOXD10, RTKN2, RARS1, NRG2, PPP6C,
RPS15, TAF13, KIF18A, POLR2G, DNAJB6, UBTF, SLC25A19, COX6C, QTRT1, WDR7, PSMB6, GATAD2A, DGCR8, TOPBP1, LIAS, NDUFA2, CPSF4, WASHC2C, RBM18, RAB43, CASR, FARS2, HMGN2, EFTUD2, CEP55,
ATP5PO, BCL2L2-PABPN1, RAC1, SLC25A3, PROB1, GBF1, PITRM1, TDP2, EPS8L2, LENG8, NDUFB9, CHTF8, EIF3J, CCSER1, CACTIN, NOL10, UFSP2, EPX, CEP57, TICAM2, PRDX2, UPK1A, SMG7, MRPL13, ZRANB2,
HSPD1, KANSL3, RPS17, SBDS, METAP2, MCRS1, CLTC, C11orf58, PPP1R35, HNRNPF, DDX17, H2AC12, MED29, PPP2R3C, IST1, KRTAP9-2, MAP3K11, GCDH, SDHD, ANKRD20A1, PAXIP1, FUS, ELOC, RCOR2, NPY4R,
MRPL27, RTRAF, THAP7, ELAC2, AKIRIN2, IPO5, UQCR10, FKBPL, LIG4, SRPRB, MRPL20, BAP1, CDK11A, MRPL48, TARS2, UBE2L3, COMMD3, BET1, SNAP23, TRIM6-TRIM34, SIL1, BLM, STPG3, DTL, IPO11,
NDUFAF7, AFG3L2, ARID5B, RCC1L, PARS2, TOMM40, YTHDC1, TRA2B, WRAP53, INTS1, RRP12, GMEB2, ATXN7L3, C1D, SRBD1, SMIM5, ASF1B, RPSA, RPL5, SOX11, MMS19, RNF216, FN1, INO80E, MCMBP,
UBR4, TMEM53, ZSWIM8, THOC5, MALSU1, XPO1, ATP5F1D, TBCD, TMX2, ARPC2, NUFIP1, CXXC1, RPL10A, TMEM209, SUPT4H1, SCARF2, MED28, BRCA1, UBB, PDCD2L, CRLS1, VPS51, RNF19A, PHF12, HOXD9,
ADAT3, TRMT10C, H4C11, MRPL19, ZBTB7A, PDCL3, ATG9A, CPAP, TFPT, TACC3, TSLIG2, MRPS34, CEP152, TLCD3B, SEC62, MAPK1, COPS8, CCRL2, MFSD8, PLA2G1B, KHDRBS1, LSM6, TIMM22, TXNDC17, NDUFA6,
ERCC8, ZMAT2, CALHM2, LENG1, TPRKB, SNRPE, POP4, NRDC, STX4, TAF2, PTCD3, STOML2, KMT5B, VEZT, NDUFA5, ESS2, ST3GAL5, CYCS, AK4, POMP, KDF1, TAMALIN, PCGF1, CTDSP1, FASN,
PPP2R1A, DNAJB12, CRKL, DCTN4, TARS1, KIF20A, YIPF4, CLCNKA, SP2, DICER1, SH3RF2, HARS2, SMARCD1, SDE2, PPIE, PIM3, IKZF4, PIK3R2, COQ6, CUEDC1, PIK3C3, HGS, PIGS, TRMT6, DPY30,
PLEKHG2, NFRKB, UPF2, ANKHD1-EIF4EBP3, GNL1, TPR, APRT, DNAJC24, H2AC20, CTR9, LSM5, CCAR1, RBFA, SLU7, ANKRD42, PLK4, RFWD3, NR2C2, MYO1E, LPO, FDX1, CEP192, ZBTB39, RPL36AL, VPS54,
ST20, CAB39, ATP5PD, RAD18, PPP1R7, NOC3L, OR5A1, DDX19A, TSPAN31, CCT3, RPGRIP1, HOXA11, DCTN6, CCDC117, REEP2, MTO1, NOLC1, PREB, FOXD4L6, FBXW11, USP17L5, EMC3, FANCL, CLPB, PLRG1,
AGAP9, MRPL1, MARCHF3, FOXRED1, SYS1, CA5A, SPATS1, AGO1, TRIM74, E2F3, ZNHIT2, NUBP2, MTFMT, DNTTIP2, SEPSECS, YBEY, NAA38, CBX4, EARS2, PLEKHJ1, DCTN2, SKIC8, SHLD2, DNASE2, SP1,
ATP1A1, TMCO6, NAT10, INTS4, SAMD4B, TRAPPC5, RNASE9, CLPSL2, ERBB3, CEP295, RELA, SPDYE2B, IL1R2, HAPSTR1, VCPKMT, TUBD1, PTP4A1, NUDT16L1, NBAS, CHRNG, ATL2, SYBU, DLD, POLQ, DDOST,
BCS1L, CHCHD4, COQ5, PRORP, RAD51B, VPS29, RMND1, TIMM50, ARSA, AHCY, MTRNR2L3, KIF14, AKT1, KAAG1, OLA1, POT1, C7orf25, MTERF4, EMC7, GPR61, UBE2K, TAX1BP3, HSPA14, MYLIP, MESD,
GTF2A1, FGFR1OP2, ATM, TUBA3E, GLMN, NOP53, PWP1, PTAR1, LIPT1, GNG5, ZNF644, ARID5A, LCE1A, UQCRC2, GGT1, CLPP, NDUFS2, MBTPS1, LRP5, SF3A1, CNTN1, MYO1F, TXNL4B, CCDC86, MED22,
MED27, CHIC2, PMF1, MTRF1L, SLFNL1, RPL17-C18orf32, H1-10, TRMT10A, SLC16A1, LYRM4, EIF2S2, WSB1, CCDC47, MRGBP, GGT5, RAB1B, SCYL1, ATAD3A, PLPP1, MTPAP, N4BP2, SETD2, TMEM41B, SEC31A, ZNF552,
CENPA, DNAJB13, KCNA10, STRIP1, RAB36, SAE1, EIF3K, KRT17, XPO7, PUM1, FIS1, KIF22, EHMT1, BRI3, FDPS, CALM3, BTD, FABP7, HEMK2, RAD1, MIPEP, NEMF, GJB2, SMARCE1, NDUFS3,
DYNLL1, USB1, CYFIP1, DUSP12, AMIGO3, XRCC3, SLC38A2, TTC14, C9orf78, DOCK7, AGPAT2, ATP6V1C1, CHCHD10, FUT8, ARF1, HAUS2, TAF1D, DNPEP, C17orf58, ADAMTSL4, NUP107, AFAP1L1, TSSK2, SETD1B, ARHGAP11A,
PTPN11, XRCC4, NARS1, ZMYND10, RUMY1, SPATS2L, SYNPO2L, MRPL51, APOLD1, NFE2L2, OR8I2, SAFB2, TMIGD2, RAB10, MBD6, UFL1, VCL, MATCAP1, NDUFB8, MRPS10, TLN1, FAM229A, SNAPC4, IDH3A, TOE1,
CS, GTPBP2, FASTKD5, SDHAF2, PALB2, POU5F2, CKAP2L, FTL, WASF1, PCYT1A, EFNA3, EPC2, H2AC15, FSAF1, USP18, PNPO, DPH1, FAU, EIF3E, MGAT2, FERMT2, SLC7A6, TMEM38A, ZNF83, MRPL52,
SPDYE1, LINS1, CYP4X1, PCDHB1, TRUB2, DRC5, SCNM1, NT5C, SPG21, MMP24, GRAP, TADA2A, GPR151, NUP133, SDHC, RSBN1L, TUBB8, DUS3L, LIN28B, OR11H4, PRPH2, MUC6, MRPL41, B3GAT3, ALYREF,
PROCA1, PMM2, BCAS3, PRSS21, PCDHB8, IGFBPL1, COL6A1, ZNF705G, CFAP144, IREB2, OGFR, ZNG1F, MLST8, PPA2, CDC25A, TXNDC9, BAG3, STIP1, ATPAF2, RHEB, KRTAP29-1, EXOSC4, TIMM17A, RRS1, LUC7L3,
PCDHB5, UNC119, GGTLC2, ZNF541, RAB2B, TFRC, SAMM50, ZNF628, ST13, CNIH1, PHPT1, AARS2, TTN, LRP3, IP6K2, TRAPPC13, PCDHA8, TMEM147, GNAT1, ATP5F1E, CENPP, USP37, SETDB1, DHX30, TIMM44,
ECSIT, ZNHIT1, LGALS9B, SKA2, COX7C, FOXD4L1, TFIP11, KISS1R, ERCC4, NOPCHAP1, COG2, GRAMD2B, KCMF1, SLIRP, PARM1, ANKRD17, C14orf119, AP2M1, SMPD3, FBP1, ANGPTL8, PGLS, YIPF3, UQCRH, KLHL28,
CSPG4, GATB, AQR, MTRNR2L2, XRN2, TRIM65, NDUFB6, INHBE, CARD11, MIB1
